Organism: Homo sapiens
Source: Enrichr library RummaGEO DrugPerturbations 2025
Set type: genes differentially expressed after treatment with a drug or compound
Resource: https://rummageo.com/

Up-regulated or higher (46):
- LMO2 (LIM domain only 2)
- LIX1L (limb and CNS expressed 1 like)
- GMCL2 (germ cell-less 2, spermatogenesis associated)
- FILIP1L (filamin A interacting protein 1 like)
- CACNA1B (calcium voltage-gated channel subunit alpha1 B)
- GBGT1 (globoside alpha-1,3-N-acetylgalactosaminyltransferase 1 (FORS blood group))
- TRIM44 (TRIM family member 44)
- USP4 (ubiquitin specific peptidase 4)
- HAPLN4 (hyaluronan and proteoglycan link protein 4)
- GSTT2B (glutathione S-transferase theta 2B)
- TSPEAR (thrombospondin type laminin G domain and EAR repeats)
- PCDHGB5 (protocadherin gamma subfamily B, 5)
- LRP3 (LDL receptor related protein 3)
- MCHR1 (melanin concentrating hormone receptor 1)
- CT45A1 (cancer/testis antigen family 45 member A1)
- UMODL1 (uromodulin like 1)
- PRPS2 (phosphoribosyl pyrophosphate synthetase 2)
- ATF7IP2 (activating transcription factor 7 interacting protein 2)
- TANC2 (tetratricopeptide repeat, ankyrin repeat and coiled-coil containing 2)
- HUWE1 (HECT, UBA and WWE domain containing E3 ubiquitin protein ligase 1)
- RPL36 (ribosomal protein L36)
- TOMM7 (translocase of outer mitochondrial membrane 7)
- SCARF2 (scavenger receptor class F member 2)
- HORMAD1 (HORMA domain containing 1)
- CPE (carboxypeptidase E)
- CILP2 (cartilage intermediate layer protein 2)
- ANK2 (ankyrin 2)
- ART5 (ADP-ribosyltransferase 5)
- ADAMTS2 (ADAM metallopeptidase with thrombospondin type 1 motif 2)
- DAAM1 (dishevelled associated activator of morphogenesis 1)
- DOK7 (docking protein 7)
- LIFR (LIF receptor subunit alpha)
- SFTPA2 (surfactant protein A2)
- MAVS (mitochondrial antiviral signaling protein)
- C1orf198 (chromosome 1 open reading frame 198)
- TSKS (testis specific serine kinase substrate)
- MAN2B1 (mannosidase alpha class 2B member 1)
- ARG2 (arginase 2)
- COL6A2 (collagen type VI alpha 2 chain)
- RASL10B (RAS like family 10 member B)
- FOXRED2 (FAD dependent oxidoreductase domain containing 2)
- PPM1E (protein phosphatase, Mg2+/Mn2+ dependent 1E)
- NLRC5 (NLR family CARD domain containing 5)
- TCF7L1 (transcription factor 7 like 1)
- PRRG1 (proline rich and Gla domain 1)
- SLC26A6 (solute carrier family 26 member 6)

Down-regulated or lower (54):
ADAP1, AMOTL1, AP1M2, APBA2, ARHGDIB, BEX3, C12orf75, COL17A1, COPS5, DSG1, ELOVL7, EPCAM, FARP1, FGD6, FZR1, GLIS3, GNS, GPR137B, GRHL2, GSPT2, HMGB3, HNRNPA1, HOOK1, HOXC10, IDS,
INAVA, MACC1, MAGEB2, MBNL3, NHERF2, NTAQ1, OS9, PATJ, PKIA, PRKAA2, PSME2, PTK2, RAB3B, RBMS2, RHNO1, RPL7, RPL9, SDCBP, SPINT1, STK24, STK26, TBC1D30, TBK1, TWIST2, UBE2W,
UBR5, UQCRH, VEZT, ZFAND1

Gene list: GSE193258,GSE193259 9 V 1 OSIMERTINIB HUMAN
Study: GSE193258, GSE193259
